Gene set: Hydrocortisone-56 mg/kg in Corn Oil-Rat-Liver-3d
Species: Rattus norvegicus
Database: Enrichr library DrugMatrix
Set type: genes differentially expressed in rat or human cells and tissues after a compound
Resource: https://ntp.niehs.nih.gov/drugmatrix/

Up-regulated or higher (307):
A2m, Aadat, Abhd14b, Acaca, Acadvl, Acox2, Acp2, Acsl1, Acta2, Adhfe1, Adora3, Agpat2, Agt, Ahcy, Ak2, Ak3, Akap4, Akr1c14, Alb, Amfr, Apcs, Apoa1, Arf4, Arg1, Arhgef19,
As3mt, Atp5f1a, Atp5f1c, Atp5f1d, Atp5mc1, Atp5mc3, Atp5mf, Atp5pb, Atp5po, Baat, Babam2, Banf1, Bckdhb, Brd2, Bri3, C13h1orf115, C17h6orf62-ps1, C3, C4bpa, C4bpb, Calm3, Canx, Cavin3, Ccl22, Cd302,
Cdc50a, Cdh17, Cebpa, Cert1, Chpt1, Churc1, Cideb, Cisd1, Clcn1, Clp1, Cmc1, Comt, Cox7b, Cp, Cpt1a, Cpt2, Creg1, Ctdsp1, Ctsd, Ctsl, Cxxc5, Cycs, Cyp3a18, Cyp3a23-3a1, Cyp3a9,
Cyp4a8, Cyp8b1, Dab2ip, Dcn, Ddx6, Decr1, Degs1, Dgat2, Diaph1, Dmgdh, Dnajc3, Uox, Dpm2, Dpyd, Dusp2, Eci3, Ednra, Eef1b2, Eef2, Eif4ebp1, Eif5, Enpp3, Esd, Etf1, Etfb,
Ethe1, F5, Fah, Fbp1, Fetub, Fgb, Fmo3, Ftcd, Furin, G0s2, Gabarap, Gamt, Gc, Gda, Gdi2, Gjb1, Gls2, Got2, Gys2, Hacl1, Hadhb, Hal, Hand1, Havcr1, Herpud1,
Hp, Hrg, Hsbp1, Hsd17b12, Hsd17b6, HSD3B, Hspa8, Hspb8, Hspe1, Icam1, Insig2, Isca2, Itih3, Itih4, Ivd, Kcna2, Kgd4, Kynu, Lamp2, Larp4b, Lcat, Ldha, Ldhal1, LOC120101643, LOC679725,
Lurap1l, Mal2, Map2k5, Map3k12, Mat1a, Mcee, Mdh1, Mgat4b, Mrfap1, Mrpl30, Mrpl41, Mrps5, Mst1, Mtch2, Mtmr7, Mxd4, Myo1b, Ndfip1, Ndufa5, Ndufb11, Ndufb5, Ndufs2, Nek6, Ninj1, Nptxr,
Nrbp2, Nudt4, Nupr1, Oaf, Oas1k, Omd, Orm1, Os9, P4hb, Pabir1, Pah, Park7, Pawr, Pbld1, Pcbp1, Pdia3, Pdia4, Pdk2, Pecr, Peli1, Perp, Pgam1, Pgap6, Pgk1, Phb2, Phlda3,
Pnpla2, Pon2, Ppa1, Ppcs, Ppm1b, Ppp2ca, Prdx4, Prelid1, Prkar2a, Prodh1, Prxl2b, Psma6, Psmd11, Psmd2, Ptpn11, Pts, Pttg1ip, Pxmp4, Qprt, Rab11b, Rab5if, Rab6a, Rad23b, Rb1, Rbpms2,
Rcbtb2, Rcl1, Rdh16, Retreg1, Rnf10, Rnf103, Rnf130, Rpl6, Rrp7a, S100b, Sar1b, Sdf2l1, Sdhb, Sdhd, Sds, Sec11c, Selenof, Selenop, Selenow, Sephs2, Serf2, Serpina11, Serpina3c, Serpina3m, Serpina3n,
Serpind1, Sert1, Shfl, Slc25a10, Slc25a20, Slc25a3, Slc27a2, Slc2a2, Slc2a5, Slc31a1, Slc37a4, Slc38a2, Slc38a4, Slc4a4, Slc7a12, Smim14, Snx3, Srrm2, Ssna1, Stard10, Stard7, Stat3, Stradb, Sts, Suclg1,
Sult1a1, Sult2a1, Sumo3, Swi5, Tacr1, Tcp1, Tgoln2, Thada, Timm23, Tm4sf4, Tmed2, Tmem14c, Tmem150a, Tmem205, Tmem248, Tmem38b, Tns1, Tpt1, Tspan31, Txn1, Ube2b, Ubl3, Uqcrh, Vdac3, Vkorc1,
Vmp1, Vtn, Wbp1l, Ybx1, Ybx3, Zeb1

Down-regulated or lower (293):
Cmbl, Slc25a30, Aldh6a1, Cpq, Itm2c, Psmc2, Mvd, Nsdhl, Rbp1, Rpl23, Gstt3, Lypla1, Scp2, Acaa1b, Gclm, Rbbp7, Pklr, Adtrp, Tuba1b, Asgr1, Atp6ap2, Lipc, Acsl4, Nr0b2, Nme2,
Slc25a25, C9, Hsd17b2, Klkb1, Myh9, Rhoa, Clk4, Rexo2, Rnls, Yipf1, Nit2, Stt3b, Luc7l2, Ccdc80, Echs1, Dram2, Chmp5, Asgr2, Ang, Slc22a7, LOC100910973, Marchf6, Cd14, Psme2, Dnase1l3,
Capn15, Fdft1, Azgp1, Dhrs3, Ppdpf, Cela1, Usp38, Igfbp3, Ccdc47, Rfc1, Dpys, Gnpnat1, Gstm1, Gsta3, Plaat3, Pkdcc, Reln, Serpina10, Naxe, G6pc1, Rack1, Ccs, Adh1c, Ehhadh, Zfp36l1, Sparc,
Gbe1, Maob, Rpl32, Steap3, Trap1, Uso1, Slco2b1, Fmo5, Abcb11, Sod1, Nlgn2, Id2, Urod, Psma5, Fmo1, Shmt2, Gadd45a, Mdh2, Calm2, Rps15, Amacr, Acly, Pyroxd2, Psmb10, Ufsp2,
Nfe2l2, Ptgr1, Hmga2, Slc39a4, Avpr1a, Psma4, Cyp2a2, Rab38, Slc10a1, Sult1e1, Cept1, Idi1, Psme1, Il33, Smad5, Rps8, Rps17, Ier2, Dcxr, Acss2, Rps11, Ca3, Fabp7, Lrp1, Bola1,
Akr1d1, Rps3a, C1qa, Mvk, Gsta2, Msmo1, Nherf1, Mrpl14, Pigr, Gucy1b2, Acadl, Sccpdh, Tubb4b, Vps29, C2, Tmem176a, Mrpl17, Vegfa, Hspa5, Ibsp, Hprt1, Crot, Ube2l6, Id3, Cyp51,
Fth1, Btg2, Nedd4l, RT1-Da, Cpb2, Ccl6, Ugp2, Echdc1, Dio1, Pccb, Aox1, SULT1C1, Ephx1, Pnp, Acat1, Btf3, Mbl1, Sub1, Stmn1, Dynlt3, Apoe, Mif, Katnbl1, Stac3, Apoa2,
Ugt2b15, Stmp1, Cyp2c22, Rnase4, Aadac, Ebp, Slco1a1, Osgin1, Rps10, Dhtkd1, Rdh11, Lrpprc, Use1, Rpl10a, Fabp1, Papss2, Fads2, Rpl39, Aif1, Fndc3a, Vdac2, Nrep, Tubb5, C1qc, Csad,
Gnmt, Rida, Acox1, Tmed9, Ddc, Mpc1, Prph, Adh4, Rnf128, Hao2, Xpo7, Cops4, Acsl3, Slc22a18, Ces1e, Rps19, Cldn3, Cdo1, Pgrmc1, Pon1, Cyp1a2, Ctsc, RGD1564906, Hmgcr, Mgst1,
Apoa5, RGD1561181, Fos, Srd5a1, Hacd2, Acadm, Akr1a1, Cxcl12, Atp5mc2, Cd74, Cyp2c6, Rarres2, Prdx1, Tst, Prodh2, Upb1, Rbis, Kmo, Pck1, Fads1, Cyp2e1, Rpl12, Erlin1, Psmb3, Arap1,
Cdh1, Sc5d, Tyrobp, Psmb9, Nipsnap1, Anpep, Akr7a3, Anp32a, Hmgcs1, Msrb1, RGD1565157, Fcna, Atf3, Alad, Tmed7, Pmvk, H1f0, Spcs3, Rpl10, Grhpr, Nipsnap3a, Flna, Macroh2a1, Ces1c, Cxcl9,
Ei24, Fem1b, Abca8a, Rps6, Lhpp, Srsf11, Otc, Pnrc1, Pemt, Tmem97, Aldh3a2, Secisbp2l, Npc2, Plg, RGD1565889, Cfi, Ttc13
